CPC006 HA1E 6H-vorinostat-11.1
Homo sapiens, Enrichr library LINCS L1000 Chem Pert

Set type: genes differentially expressed after treatment with a drug or compound
Resource: https://clue.io/

Up-regulated or higher (245):
ABCA3, ABI2, ABR, ABRAXAS2, ACAA2, ACADL, ACKR4, ACLY, ACSBG1, ADAM17, ADAM28, ADAMTS7, ADH5, AGL, AHCYL2, AKAP13, AKAP17A, AKR1C2, AKR1C3, ALAD, ALDH7A1, ALDOB, ALG12, ALMS1, AMACR,
ANGPTL2, ANKRA2, ANXA11, AOX1, AP1S1, APAF1, APBA1, APBB2, APLNR, APOA1, APOE, AQP4, ARF3, ARFGEF1, ARHGAP28, ARID1A, ARIH1, ARL4C, ASIP, ASRGL1, ATP5MG, ATP6V0A2, ATRX, AURKA, AURKB,
BABAM2, BAX, BCL6, BNIP3, BRIP1, C1QB, C2CD2L, C6orf47, CA12, CACNA1D, CACNB2, CALCRL, CAMKK2, CAPG, CBFB, CCDC144A, CCNA1, CD163, CD2AP, CD8B, CDC14B, CDK13, CDKL3, CDS2, CFH,
CHMP4A, CHRDL1, CLCC1, CMPK1, CNOT3, CNOT8, COCH, COL18A1, COL1A1, COPS7B, COPS8, COPZ2, CPNE3, CPNE6, CPOX, CREG1, CRH, CRISP1, CTBP2, CTNNA1, CTSS, CUL4B, CXCL3, CYP11A1, CYP1A2,
CYP2A6, CYP2A7, CYP2E1, DAPK1, DCTN5, DDX52, DHRS12, DKC1, DMTN, DNAH3, DPT, DSG2, DST, EDNRA, ELK1, EMG1, ENDOU, ENPP1, ETAA1, EXOG, FAM182B, FAM53B, FBXL12, FBXO24, FERMT2,
FKBP3, FUT1, FZD9, GABRA6, GADD45A, GALR2, GINS3, GNA15, GNAI3, GNB5, GOLGB1, GRK6, GUCY1B1, GYG2, H2AX, HERC6, HES1, HMOX2, HNRNPH2, HSPH1, HTR5A, IFI44L, IFNW1, IGHM, IL17RC,
IL6ST, IMP4, IRS1, ISOC1, ITCH, ITGA10, ITGA8, ITGB4, ITPK1, ITSN1, JTB, KAT2B, KAT7, KAZALD1, KAZN, KCNA2, KCNQ1, KDM6A, KHDRBS3, KIF15, KIF18A, KIF18B, KIR3DL1, KRT8, LAMA3,
LAP3, LARP1, LHCGR, LYN, MAP3K4, MCOLN1, MRPL33, MTERF3, MZF1, NABP2, NAXD, NOTCH1, NPAS2, NPEPL1, NR0B1, NR0B2, NRXN2, NUDCD3, P2RY2, PEG3, PGM1, PLPBP, PLS1, PLXND1, PRKCQ,
PROS1, PRPF18, PRSS53, PRY, PSEN1, PSG3, PSMD13, PSMD14, PXMP2, RAB3GAP2, RADX, RBCK1, REEP4, RETREG2, RIPOR1, RPA1, SLC17A7, SPAG7, SRC, STAMBP, STUM, TAF7L, TAF9B, TCF20, TCF21,
TCP10L3, TCP11L1, TEDC2, TGFB2, TGFBR2, TMEM97, TRIM2, UBE2C, UBR7, WASHC3, XK, ZNF492, ZNF512B, ZNF586, ZNF862, ZNF91, ZSCAN12, ZSCAN16, ZYX, ZZEF1

Down-regulated or lower (178):
AASDHPPT, ABCB6, ACTR2, ACVR1, ACYP2, ADAMTS12, ADH6, ADM, AHNAK, AHSG, AIMP2, AKT3, AMD1, AP3D1, APAF1, APOBEC3G, ARHGAP25, ARHGAP28, ARHGAP32, ARHGEF40, ARID5B, ARIH2, ARL3, ASGR1, ASMT,
ATF4, ATP2A3, ATP6V0E1, ATP6V0E2, ATP6V1C1, ATP6V1D, AZIN1, B3GALT1, BABAM2, BAHCC1, BBS4, BCHE, BGN, BIN1, BLZF1, BMP4, BOP1, BORA, C2CD2, CADM4, CALML3, CALU, CAMSAP1, CAMSAP2, CAPN1,
CAPZA2, CASP3, CBX3, CCDC186, CCHCR1, CCNH, CD28, CD3G, CDH18, CDHR1, CDK5RAP3, CEP43, CHMP1B, CISD1, CLASRP, CLDN7, CLTC, CNPY2, COA1, CRHR2, CROCC, CROCCP2, CSPG5, CTNND1, CTRL,
CYFIP2, CYP2A7P1, CYTH2, DAXX, DCLK2, DDAH2, DDX3X, DEGS1, DHX34, DKK3, DMAC2L, DNAH17, DNAI2, DNAJC6, DOK4, DPYSL3, EHD1, EIF3M, EIF4A1, EIF4G1, ELAC1, ELF5, ELMO1, EPHB1, ERLIN1,
ESR2, EXOSC4, FAIM, FAM13A, FBXO28, FGA, FGF18, FHL2, FOXI1, GAA, GAP43, GAPDH, GAS2, GET1, GMIP, GNPDA1, GOLPH3, GORASP2, GOSR2, GPR135, GTF2H5, H2AC8, H2BC9, HFE, HILPDA,
HLA-DMA, HNRNPA3P1, HOXA11, HRC, HROB, HSD17B11, IL4R, JMJD6, JPT2, KBTBD2, KCNK5, KHDC4, KLF9, KNG1, LINC01565, LOXL3, LPCAT4, LYRM1, MAPKAPK2, MCF2L, METRN, MNAT1, MYL9, MYLK, MYO1F,
NTRK2, NUS1P3, NUSAP1, PCM1, PCNX4, PNMA2, PPP2R3C, PRKAR1B, PRR14L, PTPN1, RAC2, RECK, RFX5, RPN1, S100A13, SH3BP5, SMNDC1, STAT5B, TCERG1, TMCO1, TMEM258, TMPRSS3, TP53BP1, TRMT5, TSR3,
TUBB6, USP14, ZNF395
